# SLC25A15

Organism: Homo sapiens
Source: CM4AI KOLF21J CRISPRi Gene Perturbation Atlas, Harmonizome

Up-regulated genes (232):
ABCA4, ADAM11, ADIRF, AFF4, AKAP19, AKNAD1, ALX4, ANGPTL7, ANKRD2, ARSF, ASTN2, ATP13A4, ATP6V0D2, BFSP2, C1orf232, C4orf17, C7orf57, CACNG2, CALD1, CBR4, CCDC87, CCL27, CCN3, CCNI2, CD8A,
CDCA5, CDHR5, CER1, CERS3, CHI3L2, CHMP4C, CHN2, CLEC20A, COX8C, CRYAA, CRYGB, CRYZ, CSTA, CUL2, CYP4A11, CYP4B1, DCAF12, DEFB109B, DHH, DNAAF6, DPH1, DUXB, EGFL6, ELAVL3, EOMES,
ERAL1, ERVV-2, ESYT3, EZHIP, FAM89A, FBN1, FBXO47, FGF17, FGF23, FGF7, FGR, FMO2, GABRA1, GIP, GJA9, GLOD5, GMNC, GOLGA6C, GOLGA8S, GP1BB, GPAT2, GPR132, GPR22, GPR26, GRHL3,
GSTT2, GUCY2F, HBA1, HES3, HLCS, HMGN1, HORMAD2, HPS1, HS3ST4, HTR1E, HTR6, IGFBP5, IL17B, IL17REL, IL1B, IL32, IRAG2, ITGA10, ITGAL, KCNA5, KCNAB3, KCNJ13, KCTD16, KLK5, KRT17,
LAMP3, LCN12, LMX1B, LOC124904542, LRGUK, LRRC55, MAL, MEIS1, MFAP4, MISP, MMAB, MMP12, MPDZ, MUC13, MXRA7, MYBPC3, MYH15, NANOGNB, NKX6-3, NPBWR1, NUTM2B, NYX, OPTC, OR6J1, OSR2,
OXT, P2RY1, PADI1, PAG1, PAGE4, PCDHGA3, PGBDF, PGR, PITX3, PIWIL3, PLK5, PNMA6F, PNPLA1, POLR2H, POLR3H, POU4F3, PPARG, PPEF2, PRPF40B, PRSS38, PRTN3, PSTPIP1, PTGDR, PTGER2, PTPN21,
PTPN22, PTPRT, QRFP, RAB36, RAB6D, RAD50, RAMP3, RANBP3L, RBM44, REELD1, RFX5, RGPD5, RHAG, RNF39, RORC, SCAND3, SCEL, SDR9C7, SDSL, SEMA4C, SERPINA12, SH3TC2, SIGLEC1, SIM2, SIRPG,
SLC10A1, SLC17A6, SLC22A5, SLC22A7, SLC23A3, SLC25A10, SLC2A1, SLC30A4, SLC5A8, SLC75A1, SMNDC1, SOX1, SP100, SPAM1, SPDYE11, SPDYE8, SPX, SULT2A1, SUN3, SYPL2, TAPBPL, TAS2R13, TAS2R3, TBC1D13, TBX22,
TCF21, TDRD5, TECPR2, TEX11, TFAP2A, TGM1, THSD1, TLDC2, TLE7, TLR4, TMEM132C, TMEM170B, TMIGD1, TMPRSS4, TNR, TPPP2, TRAF1, TRIM74, TUBE1, URM1, UTP14A, VAX2, VCX3B, WASHC2C, WFDC13,
ZAP70, ZNF25, ZNF418, ZNF479, ZNF711, ZNF726, ZNF75A
